Gene list: RDH5
Species: Homo sapiens
Database: Harmonizome dataset LINCS L1000 CMAP CRISPR Knockout Consensus Signatures
Description: retinol dehydrogenase 5 (11-cis/9-cis). This gene encodes an enzyme belonging to the short-chain dehydrogenases/reductases (SDR) family. This retinol dehydrogenase functions to catalyze the final step in the biosynthesis of 11-cis retinaldehyde, which is the universal chromophore of visual pigments. Mutations in this gene cause autosomal recessive fundus albipunctatus, a rare form of night blindness that is characterized by a delay in the regeneration of cone and rod photopigments. Alternative splicing results in multiple transcript variants. Read-through transcription also exists between this gene and the neighboring upstream BLOC1S1 (biogenesis of lysosomal organelles complex-1, subunit 1) gene. [provided by RefSeq, Dec 2010] (NCBI Entrez Gene Database, 5959)
Link: https://ncbi.nlm.nih.gov/gene/5959
Set type: gene perturbation
Association: gene-gene associations by differential expression of gene A following perturbation of gene B
Measurement: gene expression by L1000 assay

Increased expression (250):
RPS4Y1, EIF1AY, KDM5D, ADI1, CASP10, MMP12, CYP1B1, RARRES1, TXNDC9, S100A7, LCN2, LTF, OLFM4, MME, DDX3Y, TMEM14B, GLUL, AOC1, CETN2, CD38, NUSAP1, ZFP36L2, PDZK1IP1, PLN, XPO7,
CHI3L1, GREB1, ECI2, DENND2D, PLK1, LPAR6, ABCG2, SLC15A2, USP9Y, SERPINB9, SLC4A4, TUBB2A, EAF2, C1orf54, CRYBG1, AKAP7, MAL, CAPG, CCR2, TNFAIP8, RPS5, MZB1, UGP2, PAGE4, MT1G,
SNAP25, ALDH1A2, IGFBP5, LTA4H, TFPI, LIPT1, CAMK2N1, PRKCA, ACP3, DCXR, DPYD, PENK, ESD, LST1, TMEM38B, DCUN1D1, AMD1, TBC1D31, SELENOW, RSL24D1, SKIC8, ORC4, SUB1, CAPZA2, SLC6A8,
STAT4, ENO2, SSX2IP, CHRDL1, PAK1, CD46, VRK3, SPON1, TST, PPP3CB, MAD2L1, PPP2R3C, MDFIC, SRC, HNMT, BPGM, SH3YL1, NPM3, S100A9, APOBEC3G, CGRRF1, FECH, MAOA, DCUN1D4, CSGALNACT1,
LSM2, DPEP1, YBX3, EFEMP1, UBE2S, REG1A, SERPINB6, PTPRO, TGM2, PDCD10, SDC1, XK, CLCA4, RNF11, UBE2E1, ANKS1B, DNTT, HSD11B1, CNN1, LGALS13, NEK2, DHRS9, REG3A, RPS9, APOC2,
MS4A6A, PLCL2, MT1E, CNOT8, DIRAS3, AK4, MYB, PIMREG, ITGB3BP, TBL1XR1, HLA-DOB, HMMR, DES, SAR1B, FXYD2, TFF1, GYPC, NUP37, EMP3, GPX1, RNASET2, PITX3, EAPP, HOXD10, SLC3A1,
DLGAP5, PRR7, SCRG1, PDSS1, GNAQ, SLC4A1, CCK, SCN3A, THOC7, NLGN4X, VBP1, ATG5, FBXO3, JPT1, LYN, LY86, MMP7, TMEM158, TPM2, SLC12A1, ISCA1, RPA3, BAG2, EIF3E, RPL14,
NAT1, DNAJB9, ALDOB, LZTFL1, HMGN4, PRKACB, TENT5C, H1-10, COPS4, POLE2, SALL1, FOXG1, SERPINA3, GABRP, MNS1, CD2, UQCRC2, DAXX, MTERF3, THAP1, SETMAR, ELOVL6, CEL, RAB23, NPY,
PFDN5, DENND1B, SLC47A1, ARHGAP6, JCHAIN, TOMM22, IFT20, SUMO3, SELENBP1, BBOF1, PRPF39, BIRC5, NRGN, CCNC, GNPTAB, C1orf174, KCNMB1, MDK, MUC4, ZFAND1, UNC119B, STEAP1, KRCC1, DPP4, IDH2,
NME4, PPP1CB, RAB4A, EXTL2, MSMO1, PBK, MPP1, BPHL, GABRA5, FADS1, PSMD10, TTTY15, MMADHC, VRK1, NCK1, DUOX2, HLA-F-AS1, PRP4K, CRIPT, MRPL33, SHISAL1, DAPK1, GCA, NEK4, TCF21

Decreased expression (249):
XIC, STK10, NFKBIE, CD36, DOCK9, SMC1A, MAP7, AUTS2, BTBD3, DNAJA3, MX1, ABCG1, MAF, KRT17, TRIB3, DLK1, RGS16, CTSA, IFI6, STC2, ZNF91, RIN2, DYNLL1, RGS1, H2BC12,
BEX3, CADM1, GUSBP3, RTN2, SCGB2A1, PDZD2, SOX9, FN1, ISG15, PPP1R13B, MGLL, PCNA, IFI27, LOXL2, H2BC5, TFF3, MMP2, SCGB2A2, GNAS, NUAK1, CACNA2D2, LY6E, PEG10, EGR1, CPB1,
KRT23, TPD52, ARHGEF40, FABP4, CDKN1A, LIMCH1, MECOM, UBA1, AZGP1, LGALS3BP, NRCAM, HSPA1A, PAX5, PHLDA1, ABLIM1, IFI44L, IER5, RRBP1, STAB1, KRT14, ZMAT3, SGCE, SGK1, GSN, KLF5,
RELB, PLEKHM1, TENT5A, SLC38A1, CHP1, TIMP1, KRT18, EGR2, PLAAT3, S100A11, COL9A3, HAL, GRN, TUFT1, HLA-B, SCGN, GBA1LP, HMGCS2, AKR1B1, BGN, MAP4K4, TLR4, RASGRP3, ARHGAP29, PDGFC,
TAP1, CPE, SCARB2, SLC20A1, SNAI2, NEAT1, ADRM1, ATP8B1, MAGEA3, SH3BP4, HOMER3, EGFL6, EZR, IKBKE, WASL, CD74, SLC25A13, THBS4, RHOBTB3, CYP4B1, PIEZO2, SLC2A6, CHD7, NPEPL1, L1CAM,
TNS3, SCGB1D2, MET, DHRS2, FBXW12, NNMT, ACSL1, IGHMBP2, MAGED2, SWAP70, SYNE1, HMOX1, LAMP5, PFDN2, DDX3X, OSBPL2, MNAT1, ZNF160, ARAP1, MIR22HG, NCALD, GMIP, RRAGD, PRKCZ, AMOTL2,
PIP, CYP2B6, PPFIBP2, MB, PHACTR2, GSK3B, SLC16A6, EXT1, AHR, WWC3, ARHGAP25, CGA, PFKFB3, CTSL, ABHD6, SLC12A2, OAS3, GOLIM4, HEY1, KAZN, TPP1, CD163, RFTN1, G0S2, COMP,
TNFSF4, NOP56, PJA1, PSMA7, HLA-DPA1, IL32, AKR1C2, LONP1, ADCY9, TNFRSF10B, BCAS1, CCNA2, YTHDF1, ZNF652, OLFML2A, PPIF, LRPAP1, COL16A1, ZNF395, JAG1, RBCK1, TNNC1, PUDP, HLA-A, SUPV3L1,
JUP, BCAS4, BCAR3, MFAP2, PCDH17, SRD5A1, MMP9, HLA-C, COL11A1, HSPA5, HSPB8, ADGRF5, WLS, DKK3, ENO3, MVP, FAM50A, BAG3, HLA-F, ADARB1, ATP9A, GUSB, SPRY1, CBX1, DUSP4,
NIT1, MAP7D1, TCF4, ABLIM3, DRAP1, MYH9, SPATA20, RET, FSTL3, STAP2, PLCB4, CDCA4, KLF9, IGSF3, CRK, INPPL1, HSPA9, OAS1, ACTN4, MTUS1, TENM3, COL3A1, TM4SF1, KLF4
